# BRD-A15079084_phorbol-12-myristate-13-acetate (PMA)_RMUGS_6.0_h_10.0_um

Organism: Homo sapiens
Source: Harmonizome dataset LINCS L1000 CMAP Signatures of Differentially Expressed Genes for Small Molecules
Set type: small molecule perturbation
Association: gene-small molecule associations by differential expression of gene following small molecule perturbation
Measurement: gene expression by L1000 assay

Increased expression (171):
VCAM1, NT5E, IRF7, PLAUR, MALL, IER3, ARHGEF2, TMPRSS4, NFKBIA, CXCL8, SLC2A6, SGK1, LAMB3, TNIP1, CD59, KCNK1, ADM, IFI27, BAZ1A, ADORA2B, S100A2, 1060P11.3, HPGD, CASP3, LGALS1,
SPRY4, KLF10, INPP1, FOSL1, TIAM1, LAMA3, BTG1, SERTAD2, ABHD3, CRIP1, HMOX1, MIR22HG, SOX9, EHD1, AREG, PSD3, ALCAM, CXCL2, DUSP5, HSPA8, F2RL1, KLF4, PRKCD, TICAM1, INAVA,
EPHA2, SMAD3, BCL2A1, OSMR, CXCL1, CTSE, SFN, TNFRSF12A, MAFF, HK2, BCL3, APLP2, SOD2, TPSAB1, CDKN1A, PTX3, RBMS1, IL4R, ICAM1, VEGFC, JUNB, CD44, TM4SF1, PTGS2, PNP,
SLCO4A1, GLIPR1, PHLDA1, CTSS, CA2, GCH1, IL6, LGALS8, NIBAN1, SDC4, CCNA1, TMEM45A, CRLF1, HBD, PHLDA2, ITGB6, EMP1, SLC35F2, LAMC2, GRIA2, PDP1, BMP2, TPSB2, LIF, CHIC2,
CCL20, TNFAIP3, C3orf52, BNIP3, IFNGR2, DUSP6, PTPN12, EZR, PLAT, FHL2, WTAP, NFKB1, OAS1, GAL, RNF19B, TNFRSF10B, ANPEP, BIRC3, FABP7, LHFPL2, GATM, CPM, ATP2B1, UPP1, ISG20,
KRT17, UGCG, BCL10, C6orf62, SYNJ2, CD55, PLAU, PLOD2, FGFR3, MMP10, CXCL3, GPRC5A, LPAR1, RIPK2, HBB, PPBP, NPC1, F3, RELB, IL6ST, BZW1, NRGN, BTG3, DCLK1, REL,
TNFAIP2, PFKP, RIOK3, ATP1B1, G0S2, CCL2, ETS1, LSR, SELE, DDIT4, MMP1, ANXA1, PMAIP1, GLS, ZC3H12A, APOBEC3B, TNFAIP6, HBEGF, STK17A, CHI3L1, SGCB

Decreased expression (38):
ALDH1A1 BDH1 CPS1 CREBL2 CXCL13 DSP ENPP2 HSD17B8 HSPA2 IDH2 IGFBP2 IGHM IGKV1-5 IGL IVNS1ABP LGR5 LOC100272216 MAGEA12 MAGEA3 MAGEA6 MEIS1 MID1 MYCL NUPR1 PLCB4
PROM1 PRUNE2 QPRT RBM47 REG1A REG3A RNF43 RRS1 SCD SYBU TRIM2 VAV3 XCL1
